# SCN2A

Organism: Homo sapiens
Source: Harmonizome dataset LINCS L1000 CMAP CRISPR Knockout Consensus Signatures
Set type: gene perturbation
Association: gene-gene associations by differential expression of gene A following perturbation of gene B
Measurement: gene expression by L1000 assay

sodium channel, voltage gated, type II alpha subunit. Voltage-gated sodium channels are transmembrane glycoprotein complexes composed of a large alpha subunit with 24 transmembrane domains and one or more regulatory beta subunits. They are responsible for the generation and propagation of action potentials in neurons and muscle. This gene encodes one member of the sodium channel alpha subunit gene family. It is heterogeneously expressed in the brain, and mutations in this gene have been linked to several seizure disorders. Several alternatively spliced transcript variants of this gene have been described, but the full-length nature of some of these variants has not been determined. [provided by RefSeq, Jul 2008] (NCBI Entrez Gene Database, 6326)

Increased expression (250):
RPS4Y1, EIF1AY, KDM5D, SELENOP, SERPINF1, RNASE1, EMP3, COL3A1, DDX3Y, COLEC12, IGFBP5, IGFBP2, CD320, PRKAR2B, ANPEP, DCXR, TNC, FCGBP, LGALS1, IQGAP2, TFF3, ECI2, NTS, PDGFRA, RAMP1,
CD209, SDC2, CP, NPM3, BCHE, TMT1A, GNA11, CPVL, COL1A2, WWTR1, POLE2, CD99, PMP22, A2M, IGF1, IMPA2, VKORC1, PCOLCE, STAT3, SPON2, AKR7A3, HOXC6, HOXB2, BATF3, SPRY1,
F13A1, NUSAP1, MGP, NIPSNAP2, TUBB2A, CPM, GAS1, SUB1, KANK2, OLFM1, MAOA, PTGER3, PLAT, GATM, LSM7, HMG20B, COL6A2, ARID4A, C1R, LRIG1, SRGN, CAMK1, SFRP1, NID1, AKR7A2,
ANXA6, RAPSN, COL5A1, TMSB15A, HNMT, HMGB3, CRLF1, RNF167, FIS1, PTPRN2, AKT1, GOLM1, GSTA4, PCGF2, DEGS1, SUCLG2, MS4A4A, SEPTIN10, CFH, RTN2, DPYD, MS4A6A, SLC25A11, ZCCHC24, SPON1,
BST2, FLNC, ALDH1A2, DNASE1L3, CPS1, LAMA4, CLEC11A, GPR183, MRPL12, C1orf115, CD302, TFPI, FXYD6, EPHB2, KCND3, CD300A, CFI, SLC2A4RG, CENPX, LYVE1, PDGFRL, CDC25B, IDH2, BNIP3, FADS1,
ETFB, FCGR2B, PCLAF, UBE2S, RNH1, PLA2G2A, DIXDC1, PLOD2, SLC43A3, ALDH1A3, P4HB, NES, DCHS1, LMNB2, PSRC1, NREP, IFITM2, RPA3, TMEM14A, PLTP, CXCL14, PEG3, NCAPD3, GAMT, CDC42EP4,
SRPX, RAB40B, BIRC5, GPX1, LST1, APLNR, LIG1, NAT1, DENND2B, SLIT2, CD93, SIVA1, CHODL, TMEM106C, MXRA8, FCGR2A, CHN2, TTC38, SPARCL1, HLTF, ATP5F1D, CDC45, TNNT1, METRN, PLXDC1,
NCAM1, CCL13, SELENOW, ACACA, MDFIC, SCARA3, NQO2, CDCA4, ANP32E, BCL7C, GSTT1, OGFOD3, PTP4A3, LRRC17, HLA-DPA1, CPQ, LCP2, STMN1, CDKN2C, PDLIM3, PIP4K2B, TMEM109, ZBTB18, USP9Y, EML3,
EVL, COX7A1, PPA2, DDR2, APOC2, FKBP1B, B3GNT1, SDHD, ITM2A, SKP2, PIMREG, FAM3C, CLCA1, TMEM45A, SDHAF3, POLR2L, TOP2A, RNF144A, PPP1R1A, KIF1B, ATP5MC1, SSBP2, LOXL1, ATXN1, ITGB3BP,
BIN2, PIR, RACGAP1, ADGRA2, EMILIN1, TWIST1, CISH, LY86, HSD17B8, F2R, DCTN3, NSMF, COL5A2, RUVBL1, CYBRD1, MT1E, NME3, NR2F1, PRKDC, PDGFRB, STEAP1, EPHX1, MTMR11, MSN, BACE1

Decreased expression (249):
XIC, CHAC1, GNAS, ATF3, MAP7, HSPA1A, TFPI2, CDKN1A, GPRC5A, ANXA1, AMIGO2, S100A10, HSPH1, S100A8, CCNA2, RGS13, SMC1A, SPRR3, CSTA, H2BC5, KRT13, DKK1, PERP, CRISP3, ISG20,
ZNF165, ASNS, CXCL2, IFI27, S100P, KRT19, TACSTD2, SLC38A2, TRIM29, MICAL2, NEBL, KRT7, ANXA3, H2AC6, EGR1, ALDH5A1, KRT15, SLC6A14, HSP90AA1, RELB, GALNT3, ADIRF, EPHA2, DDIT3, KRT14,
RND3, DDX3X, PEG10, DHRS2, ALCAM, FLRT3, MPO, CEMIP, GALNT14, ZBED2, CXADR, LAMC2, CEACAM6, SLC38A1, SIK1, TUFT1, MS4A1, KRT5, CYP4B1, PLEKHM1, SERPINB5, KLF5, MAP1LC3B, RFTN1, PPP1R15A,
CTSD, WARS1, EHD3, PAX5, DKK3, EIF2S3, SLPI, SCEL, GADD45A, INPP4B, CCN2, HSPA5, S100A12, PPBP, CDV3, IL33R, KRT6A, KRT81, MET, BHLHE41, TRIB3, EPCAM, BMP2, CYB5R2, KDM6A,
AUTS2, RBM34, TPD52L1, KLK10, TFRC, GRN, SP100, MFAP3L, RTCA, BMP7, CLIC5, OSBPL10, VAMP8, STC2, SLC1A1, GABRP, CRCT1, ELF5, L1CAM, NCOA3, BTG2, SPINT1, ADGRG6, TNNC1, TNFAIP3,
DDX21, ABLIM1, NEU1, ATP6V1D, MCL1, HBD, ZFAND5, TGFA, EGFL6, IER5, INAVA, ITGA3, KLHL24, CXCL13, SLC2A1, TSC22D1, CD9, DYNLL1, DNAJA1, AMOTL2, SLC7A5, FERMT1, TAP1, TPP1, PAWR,
NEDD9, COBLL1, SUPV3L1, MAP4K4, MSLN, CST1, INHBA, RAB21, POU2AF1, CXCL5, TNFRSF12A, STX7, TARP, ESRP1, CAB39, OPTN, TIPARP, TP63, OFD1, KPNA4, ASS1, RAB11FIP1, CNTN1, WAC, SWAP70,
ADAM10, GDF15, SPINT2, SLC31A2, PIK3IP1, CXCL11, HACD1, GPNMB, SPRR1B, GPR87, PKP1, CLDN1, BTF3P11, TM4SF1, AQP3, MYO6, EPS8L2, RGCC, BANK1, ZNF750, CD55, FABP4, HSPA6, ZFP36L2, SH3GLB1,
FCN3, RNF128, SMAD3, IDI1, WDR26, PTHLH, CMAHP, SARS1, SGK1, HECA, GARS1, CPA3, GDI2, LPIN1, ATP1B3, YPEL5, UNC45A, MAGEA4, SPIB, ZNF804A, HSPD1, HSPB8, PHLDA1, PLK2, SLCO3A1,
ARNT2, SDC4, MKNK2, CLEC2D, FOS, MTF2, YME1L1, NPC1, CORO1C, SLC14A1, SCGB2A1, APOLD1, ERP44, TNS3, RASAL2, NEAT1, PTPRK, WWC1, DEPTOR, SLC2A5, CXCL8, WIPI1, AREG, C1orf116

Link: https://ncbi.nlm.nih.gov/gene/6326
